Organism: Homo sapiens
Source: Enrichr library LINCS L1000 Chem Pert
Set type: genes differentially expressed after treatment with a drug or compound
Resource: https://clue.io/

Up-regulated or higher (23):
ADCY9 ADCYAP1 ADH5 AK2 ATP2A3 ATXN7L1 C1orf116 CFH CLN5 COPZ2 EFCAB11 EPAS1 GAR1 GHR GLP2R H2BC4 ITGB5 LDLRAP1 MAPKBP1 NRG1 PNP PROS1 TRIM13

Down-regulated or lower (11):
- ANKHD1 (ankyrin repeat and KH domain containing 1)
- ANKLE2 (ankyrin repeat and LEM domain containing 2)
- APOC4 (apolipoprotein C4)
- ATG9A (autophagy related 9A)
- CDC14A (cell division cycle 14A)
- CREB3L1 (cAMP responsive element binding protein 3 like 1)
- DKK3 (dickkopf Wnt signaling pathway inhibitor 3)
- ITGB3BP (integrin subunit beta 3 binding protein)
- MTA1 (metastasis associated 1)
- RB1 (RB transcriptional corepressor 1)
- RPL3 (ribosomal protein L3)

Set: CPC005 MCF7 24H-simvastatin-10.0
